Organism: Homo sapiens
Source: Harmonizome dataset NIBR DRUG-seq U2OS MoA Box Gene Expression Profiles
Set type: drug perturbation
Association: gene-drug perturbation associations by differential expression of gene following drug perturbation
Measurement: gene expression by RNA-seq

Increased expression (13):
PHPT1, RPS10-NUDT3, NDUFA11, LGALS1, RPL37A, RHOG, MLC1, RPS15, SSR4, RAB8A, COX8A, FAU, GABRB2

Decreased expression (11):
EEF1A1, SPG21, PRIM2, ATP6AP1, ELAVL1, ZFYVE27, LTV1, RPL3, COL1A1, EIF3I, SMARCC2

Gene set: KE-89-TF43_0.1uM
Dose=0.1uM, 6-((3S,4S)-4-Methyl-1-(pyrimidin-2-ylmethyl)pyrrolidin-3-yl)-1-(tetrahydro-2H-pyran-4-yl)-1,5-dihydro-4H-pyrazolo(3,4-d)pyrimidin-4-one, PDE9A gene inhibitor targeting PDE9A (Novartis, 135564558)
Link: https://pubchem.ncbi.nlm.nih.gov/compound/135564558
